Directs Demethylation H3K9Me2 Co-Transcriptionall GSE153651 1
Mus musculus, Enrichr library RNAseq Automatic GEO Signatures Mouse

Study: GSE153651
Set type: genes differentially expressed between conditions of a GEO RNA-seq study

Up-regulated or higher (250):
Capn2, Sipa1, Glipr2, Plxdc2, Fbln1, Lrp10, Zfyve9, Acvr2a, Cd276, Dppa3, Slit3, Mrpl43, Tcaf1, Tbc1d9b, Rgma, Tdrd12, Slc61a1, Bcl9, C1galt1, Zfp521, Dusp16, Stau2, Kif26a, Srgap1, Igfbp5,
Samtor, Fen1, Noct, Cyp1b1, Mrpl12, Dnmt3a, Zfp639, Pnpt1, Nudt19, Nol4l, Ttll4, Rpp25l, Atp10a, Socs5, Satb1, Lrrc8a, Lrig1, Fam171a1, Sac3d1, Arrdc4, Fras1, D630045J12Rik, Ajuba, Sh3bgrl, Sgce,
Eif4g3, Rab11fip2, Dmrt1, Prtg, Slc38a6, Ptgr1, Arid1b, Rab15, Serping1, Mettl9, Zfp282, Zfp777, A430005L14Rik, Ulk2, Rragd, Plagl2, Repin1, Rnpepl1, Phc2, Clip1, Cdh3, Greb1l, Herpud2, Mapkapk2, Sp5,
Ripk4, Abcb6, Peg3, Hoxa1, Ccdc136, Sall2, Lrrc8b, Zkscan17, Hmox2, B3gnt7, Retreg2, Klhl9, Hipk3, Pja1, Rhob, Foxp1, Hipk2, Selenoi, Fdx2, Fignl2, Kitl, Tcf20, Thap12, Cd24a, Rec8,
Maml1, Uhrf2, Plcl2, Fzd7, Fzd2, Mios, Syngr2, Zfp948, Mex3c, Atxn1l, Tnfrsf19, Pof1b, Prss8, Ttyh3, Mapk4, Phax, Serinc5, Gpx2, Plch1, Socs6, Pgm2, Pgrmc1, Traf3, Mpdz, Itgb5,
Miip, Trib2, Stra8, Arhgef10, Nck1, Lrrc8c, Glcci1, Gpc1, Cadps2, Dtx4, Rnf157, Nxt1, Sh3rf2, Cited2, Emc6, Fam199x, Ccm2, Cand2, Slc6a9, Prrt4, Tasor2, Nhsl2, Fign, Klhl42, Abca3,
Nrep, Slc2a1, Lratd2, Zfp318, Bach2, Cbr3, Dipk2a, Fkrp, Bcorl1, Rcbtb2, Tpgs1, Pdcd4, Pak1, Pxdn, Pam, Faap100, Dennd2a, Zcchc2, Notch1, A4galt, Pcbp4, Amot, Rxra, Pygb, Rhobtb3,
Rev1, Abca1, App, Dpysl2, Sema3e, Prrt3, Lrrc41, Gli3, Capn15, Anpep, Tpm1, Igdcc4, Gpc6, Mgat4b, Steap3, Peg10, Slc22a23, Obi1, Frem2, Auts2, Notch2, Zbtb12, Zmiz1, Chd7, Bnc2,
Emb, Cdh2, Apex1, Irs2, Gna14, Epdr1, Zcchc3, Smo, Ube2o, Riox1, Pdzrn4, Timm8a1, Efnb1, Fbn2, Tmem70, Timcc, Cep170b, Gad1, Limd1, Mogs, Dusp7, Clcn5, Galnt7, Ank2, Sox4,
Prkar2b, Prkcd, Bacc1, Adgrl2, Slc25a46, H1f0, Serpinh1, Sh3bp4, St3gal3, Ptprg, Mdk, Ramp2, Cpt2, Arl4a, Gli1, Ptch1, Gja1, Traf4, Coasy, Ptpn14, Casp8, Plekho2, Rp9, Phf8, Tmem132a

Down-regulated or lower (250):
2210016L21Rik, 2210418O10Rik, Abcb1a, Abcb1b, Abcc5, Ablim1, AC182748.3, Accsl, Acot9, Acox3, Acsbg3, Acsf2, Adgre5, Adprh, Adrb3, Ahnak2, Ak4, Aldh1l1, Aoah, Apod, Aqp3, Arih2, Arl14epl, Ass1, Atg14,
Atp11a, Atp11b, Atp1b2, Atp2a3, Atp6v0d1, Atxn3, Auh, B4galt5, Bcam, Bcar3, Bex1, Bhmt, Bid, C130074G19Rik, C77370, Calcoco2, Camk1d, Camkk2, Cbx7, Cd84, Cebpz, Chmp4c, Cisd3, Ckb, Clybl,
Cnpy1, Cope, Cripto, Crxos, Cryzl1, Csrp2, Cstb, Cth, Ctsc, Dact2, Dcbld1, Ddah1, Ddx39a, Ddx3y, Ddx49, Dlc1, Dmgdh, Dmtn, Dnah8, Dnajc6, Dnase2a, Dppa5a, Eed, Eif2b5, Eif2s3y,
Emp1, Epha4, Eps8, Fam169b, Fam178b, Fam25a, Fanca, Fgf4, Foxp4, Fry, Fryl, Fxyd6, Fzd5, G430049J08Rik, Gabarapl2, Get3, Glb1, GM13225, Gm13230, Gm14296, Gm14412, Gm2381, Gm42785, Gm4631, Gpa33,
Gpx1, Grb10, Grik3, Grtp1, Gss, Gstp2, H2-M5, Hsd17b14, Hspb1, Htr5a, Hyal1, Ifit1bl2, Igfbp2, Il6ra, Jak3, Jam2, Jup, Kbtbd11, Kit, Klf4, Klf5, L1td1, Lama1, Lamc2, Lap3,
Lasp1, Lefty2, Lhpp, Lonp2, Lpar1, Lrrc31, Lrrc34, Ltbp4, Ly6a, M1ap, Manba, Mcf2, Mitf, Mllt6, Mme, Morc1, Mpdu1, Mras, Mta3, Mtm1, Mtmr7, Mybl2, Myof, Nfatc2ip, Ngfr,
Nmnat2, Npepps, Nphs1, Nsf, Ofd1, Ooep, Ostf1, Pald1, Parvb, Pcolce2, Pcsk6, Phaf1, Phf11d, Piga, Pim1, Pim3, Plekha2, Plekhg1, Plpp3, Pnma5, Pnpla6, Pnrc1, Pou2f3, Pramel30, Prdm1,
Pros1, Prr13, Prss35, Psmb3, Rab11fip5, Rabif, Rell1, Renbp, Rex2, Rfx2, Rnf17, RP24-313C11.3, Rps13, Rsrp1, Rtel1, Sccpdh, Scfd1, Septin1, Spic, Sfmbt2, Sfrp1, Sgk1, Sh3gl2, Slc15a1, Slc17a9,
Slc23a2, Slc25a20, Slc30a2, Slc35e1, Slc38a4, Slc39a11, Slfn9, Smtnl2, Sod2, Ssbp4, St14, Stmn2, Tacc1, Tbx3, Tcl1, Tcte2, Tdrp, Tead4, Tet2, Tmem181b-ps, Tmem39a, Tnfrsf1b, Triml2, Trmt1, Ubxn2a,
Upp1, Usp48, Wsb1, Wwox, Xaf1, Xlr3a, Xrcc5, Ypel2, Zfhx2, Zfp229, Zfp42, Zfp534, Zfp59, Zfp600, Zfp607b, Zfp951, Zfp961, Zfp978, Zfp980, Zfp981, Zfp987, Zfp988, Zfp997, Zfp998, Znf41-ps
